Gene list: NUTM2A
Species: Homo sapiens
Database: Harmonizome dataset LINCS L1000 CMAP CRISPR Knockout Consensus Signatures
Description: NUT family member 2A.  (NCBI Entrez Gene Database, 728118)
Link: https://ncbi.nlm.nih.gov/gene/728118
Set type: gene perturbation
Association: gene-gene associations by differential expression of gene A following perturbation of gene B
Measurement: gene expression by L1000 assay

Increased expression (250):
RRAGA, DNAJA3, ADIRF, SSBP2, CXCL13, PLXNB2, SCGB1D2, NFIB, SCGB2A2, NPY1R, CCL19, COL14A1, AMIGO2, ARHGAP29, HSPA1A, SIDT2, SULT1C2, KRT7, AQP1, CLU, AKR1C3, GAREM1, IGF1, CRISPLD2, PLAAT3,
MTUS1, CCNG2, G0S2, PAN2, ACADVL, NEAT1, GNA11, IFI27, HSPB8, TXLNA, SCUBE2, DMTF1, DCLK1, NOTCH2NLA, CD40, FIS1, CPS1, SLC30A1, HMGCS1, ADGRG2, ACKR1, PLIN2, SLC38A1, LAMA5, UBR4,
DDAH1, COL4A3, TNS3, TNFRSF10B, DNAJC12, LAMP1, FABP4, RGS5, CDIPT, TENT4A, WDR13, QPCT, ARNT2, CXCL9, BLNK, CLGN, HNRNPA1, FGFR1, IRAK1, SLC20A1, CAV1, SEMA6A, PRKD2, TSPAN13, TNS1,
KANK2, TGFBI, KANK1, RETREG2, CPT1A, OGN, NOTCH2, SLC24A3, PLA1A, TM9SF3, MAF, BHMT2, LPCAT1, COMP, ENPEP, HOXC6, IRS1, PPP1R3C, DUSP5, INSR, RABEP2, CDK5RAP3, CXCL11, TTC39A, PAPSS2,
PALLD, ZBTB20, SDC4, AOC3, FAM13A, CX3CL1, SKIC2, TCTA, BAZ2A, UBA1, TMEM176B, MET, MGRN1, ADCY9, SAMD4A, KRT14, CYP26B1, MAOB, PDZK1, CACNA1D, FAM193A, TAF1D, MTCL1, OGT, SMARCC2,
ORC1, AGR2, MBD1, PKD1P1, PLCB4, IGF1R, SNX1, GUSB, VCL, ALOX5, PCSK5, MAEA, CEMIP2, VWF, VAMP1, LONP2, OFD1, CXCR4, VEGFA, SLC3A1, LOXL1, H2BC12, NUMA1, SPON2, PXDN,
OSBPL10, NFATC3, AEBP1, HMGN3, KRT17, RHOB, ATG4B, DKFZP586I1420, STK26, CTBP2, SPG7, RGS13, NPIPA1, SETBP1, PILRB, VCAM1, PIGG, SETD5, TAP1, DYNLL1, DAPK1, BHLHE41, LUC7L3, MT1M, SLC6A8,
APOD, EPB41L3, LAMB2, EIF3B, RIN2, CTSA, ENPP1, PLCB3, XIC, PLXNA1, WDR45, PNISR, CROCCP2, NCK2, DDX3X, RBM6, MID1, AMOTL2, RASA4, ABCC3, IGF2R, MARF1, NKTR, RBM47, ARHGEF7,
MARCHF8, NCOR2, GBA1LP, ANO1, STK32B, FAM50A, STK25, PNN, ZBTB18, CSAD, TWIST1, CDKN1A, ARHGEF10, TENT5A, ASPN, TRIO, TSC22D2, KMT5B, VCP, CTBP1, PLEKHA5, TOX3, LRP4, ADGRF5, NLGN4X,
EHD3, MGLL, TNFAIP6, CSRP2, PCDH17, ZDHHC6, COL16A1, CAV2, TAX1BP3, RAP1GAP2, MEST, CCL21, CPM, FBLN2, USP22, BTBD3, NID1, ITSN2, CYP2C8, CLK2, PLPP1, CHRDL1, MYO5C, SOX4, DROSHA

Decreased expression (250):
S100A9 LCN2 CXCL8 BMP4 S100A8 S100A7 PI3 CEMIP IFITM1 FABP5 LTF MAL NRGN TPM4 CDCA4 IFITM2 FST RGS10 IFITM3 CDH3 PADI2 PRKAR2B PDP1 DLK1 SPINK5
PSMD10 SYNGR3 PLAT ARID4A AKAP8 IKBKE FAM171A1 PLK1 SMAGP MAP2K6 THBS1 RGS4 CLCA1 CLDN8 SPRR3 PEG3 CD48 SLPI SRGN GGH NAMPT CD59 PITX3 DHRS9 NDFIP1
BAMBI ADORA2B TMEM14A LXN MRPS16 POLE2 AK5 PRKCQ VSNL1 HTRA1 RARRES1 TMEM38B DCK CLEC2B KCTD20 CD177 ENC1 SKP1 CCNA1 EVI2A CHP1 PTPN7 VBP1 PPBP RGCC
HERPUD1 SUMO3 MAGT1 CCNA2 SELENOF CNN2 TMEM14B STMN2 FGF1 CXCL1 MEN1 FCGBP ACAT2 TMEM158 CAMK2N1 GYPC FABP7 B3GNT2 FOLR1 B2M CALB1 PITPNC1 ATP5F1C MMP12 ARHGAP15
S100A10 CRYL1 YIPF5 CRELD2 LSM1 MCTP1 WFDC2 ANXA1 CACNA1A CLCA4 HS2ST1 NUDT21 SV2A RPS5 COG7 PKM IDH2 SLC5A6 MEIS2 PHACTR1 NNAT NR1D2 HSD11B2 LYN ASH2L
DHRS3 SLC2A3 PCP4 CALR BCL11A NPM3 ENO2 HLA-DQA1 RSL24D1 PF4 PLCB1 BATF3 PCSK1N PLAUR GUCY2C GOLT1B KRT13 TSPAN6 DDX11 RTN2 SMYD3 ADGRE1 RPS14P3 ATP10B ATP5MJ
SULT1B1 CNTN1 TLK2 TAGLN3 CRABP2 FGFBP1 PMP2 ARPC3 CRABP1 F12 METRN APLP1 GNA13 GFAP CTSG LTBP1 COMMD8 EDEM3 ZG16 TPX2 DCUN1D4 ITGAE SVIL RPL35 TUBB2A
TRMT2B BIN2 SNCA AURKB CEBPD DDN PEX2 TLK1 GUCA2A NOX1 PTBP3 NT5E PSRC1 RSL1D1 NREP MYL12A GSTO1 SPTSSA SPRR1A UBE2NL CNIH1 ADM METTL9 ANGPT1 ANO3
CA14 PCLAF MUC2 FCN1 LGALS1 KCNS1 PITX1 WIF1 APOC2 NDUFB5 RPL26L1 SDHAF3 POLB DNAJB9 PIGP BPI MAFF CAPG RCN2 F2RL1 GNAO1 SIVA1 F2R SUMO1 KCNN1
TSPAN32 PIGR NQO1 ICAM3 DEFA4 NPM1 C1orf54 TCN1 SLA BSPRY PRB4 DMBT1 LGALS13 MAD2L1 RBFOX1 CEACAM7 C11orf16 FOXC1 UBE2E3 CA11 MMP8 CD2 ASRGL1 CMPK1 NDUFAB1
